Set: GSE115363_2_v_0_esrrb_mouse
Species: Mus musculus (genes given as human orthologs)
Database: Harmonizome dataset RummaGEO Gene Perturbation Signatures
Description: shesrrb dmso (rna seq) background strain fvbn tal1/lmo2 thymic tumor cell line rnai knockdown vs ns dex (rna seq) background strain fvbn tal1/lmo2 thymic tumor cell line rnai knockdown non targeting shrna (RummaGEO, )
Study: GSE115363
Link: https://rummageo.com/term-search?q=GSE115363
Set type: gene perturbation
Association: gene-gene perturbation associations by differential expression of genes across RNA-seq samples from NCBI GEO
Measurement: gene expression by RNA-seq

Increased expression (765):
ABHD5, ACAP2, ACBD5, ACER2, ACO1, ACP5, ACSBG1, ACSBG2, ACSF2, ACSS1, ACSS2, ACTG1, ACTN1, ADAM22, ADAMTS17, ADGRG5, ADGRL3, AEBP2, AFG2B, AGA-DT, AGPAT2, AHCYL1, AIG1, AK3, AKAP12,
AKAP13, AKR7A2, AKT2, ALCAM, ALDH6A1, ALDH7A1, ALDOA, ALOXE3, AMPD3, ANKDD1B, ANKH, ANKRD13C, ANKRD34A, ANKRD35, ANKRD37, ANKRD55, ANTXR2, ANXA11, ANXA13, ANXA7, AOPEP, AP1S2, AP2A2, APH1B, ARAP1,
ARAP3, ARF1, ARFGEF3, ARHGAP15, ARHGAP31, ARHGDIB, ARHGEF10, ARHGEF11, ARHGEF12, ARHGEF9, ARID1B, ARID5B, ARL8A, ARNT, ARRB2, ASCC1, ASTN2, ATL2, ATOH7, ATOH8, ATP1A1, ATP1A3, ATP1B1, ATP2B4, ATP6V1H,
ATRAID, AXIN2, B4GALT4, BACE1, BANP, BAZ2B, BBS12, BBX, BCAM, BCL2L11, BCL6, BGN, BHLHE40, BIN1, BLMH, BMF, BMP2K, BMPR1B, BNIP3, BOD1L1, BRINP2, BTBD7, BUB1B, C14orf39, C19orf67,
C5, C6orf15, C8orf48, CA5A, CACNA2D2, CACNG4, CADM4, CALM3, CAMK1D, CAMKMT, CAPRIN2, CARD6, CARD9, CCDC186, CCDC50, CCDC73, CCDC9B, CCN4, CCND1, CD101, CDC25C, CDC37L1, CDKN1B, CDYL2, CEACAM16,
CENPE, CENPF, CENPN, CENPT, CERCAM, CFAP157, CFAP20DC, CFAP418, CFAP97, CFAP97D2, CGNL1, CHAC2, CHFR, CIART, CITED1, CITED2, CLIC4, CMC2, CNKSR3, CNPY4, CNTRL, COA5, COL6A1, COL6A2, COMMD10,
COPS3, CORO2A, CPD, CPEB2, CPEB4, CPOX, CREB3, CRLF3, CRTAC1, CRY1, CRYBG1, CSRP2, CTLA4, CTNNA1, CTSC, CTSD, CTSE, CTTN, CX3CL1, CYLD, CYP39A1, CYTH4, CYTIP, DAAM1, DAZL,
DBP, DCLK2, DDIT4, DENND6A, DEPTOR, DGLUCY, DHRS7, DHX29, DIPK1B, DLGAP4, DMBT1, DMXL1, DNAAF11, DNAJC14, DOP1B, DPF1, DRAM2, DRD5, DSC1, DSPP, DYRK2, EFR3B, EGLN1, EHBP1, EIF2AK4,
EIF4E3, EIPR1, ELF2, ELK3, ENC1, EPB41L2, EPC1, EPHA2, EPS15, ERC2, ERF, ETV5, EXOC4, EXOC6B, EXT1, F12, F2R, FABP12, FAM117B, FAM220A, FAM241A, FAM3A, FAM76A, FANCI, FBH1,
FBXL22, FBXO3, FBXO32, FBXO34, FBXO9, FGGY, FKBP5, FMNL2, FMO1, FOXC1, FOXO1, FOXRED2, FRAT2, FRK, FRMD4B, FSD1L, FST, FUCA2, FUT8, FZD4, FZD5, G2E3, GALC, GALNT6, GAPDH,
GCK, GDPD2, GGCT, GIPR, GJB6, GK5, GKAP1, GLI1, GLUL, GMFG, GNAI3, GNB4, GNG13, GOLGA3, GOT2, GPHN, GPR174, GPR183, GPR31, GPR65, GPRC5B, GPSM1, GPSM2, GPX2, GPX8,
GRAMD2B, GREB1, GRK4, GUCD1, GUCY1A1, GUCY1B1, GYG1, HACD2, HACL2, HAPSTR1, HAUS5, HCLS1, HDIP1, HHAT, HHIPL1, HIF3A, HIPK3, HMGCS1, HNRNPA0, HOOK3, HOPX, HS2ST1, HSD17B11, HSDL2, HSPA4L,
HUNK, HUS1, HYCC1, ID1, ID2, IER5, IFI35, IFNGR1, IKBKE, IKZF1, IL10RA, IL18RAP, ILK, INA, INPP4A, INSL6, IRF8, IRGC, ISLR, ITGA10, ITGB2, ITGB7, ITM2A, ITPK1, ITPR1,
JAK1, JAK2, JCAD, JDP2, JUN, JUND, KBTBD11, KBTBD3, KBTBD8, KCNJ15, KCNMA1, KCNMB4, KCNN3, KCTD20, KDM3A, KEL, KIF1B, KIF2C, KIF5B, KIFAP3, KLF11, KLF13, KLF6, KLHDC10, KPNA4,
KRCC1, LAMA3, LANCL2, LATS2, LDHA, LHFPL1, LHFPL3, LIMCH1, LIMS1, LIX1, LMO4, LMO7, LNX2, LPAR4, LPGAT1, LRCH1, LRRC32, LRRK2, LSR, LTBP4, MACIR, MAFA, MAFF, MAGED2, MAP2,
MAP2K1, MAP2K4, MAP3K4, MAP4K5, MAP7D2, MAPK13, MAPK14, MAPK8, MAPRE2, MASP1, MASTL, MATN3, MBD2, MBLAC2, MBOAT2, MDFI, MECOM, MED13L, MED21, METTL27, MFHAS1, MGAT2, MINDY3, MKLN1, MLXIP,
MPP7, MRTFA, MSH6, MTMR1, MTMR6, MXD4, MYBL1, MYD88, MYH10, MYZAP, NAGA, NAPG, NAPSA, NARF, NARS2, NAV2, NCF1, NCKAP1, NCOA2, NDE1, NDRG3, NEB, NEDD1, NEK7, NELFB,
NFIL3, NFKBIA, NIN, NKD1, NMNAT3, NOD1, NOP10, NPNT, NR3C1, NRIP1, NSDHL, NSF, NUDT9, NUMB, OCRL, ODF2, OLFM3, OR4P4, OSBPL11, OSBPL3, OSMR, OXCT1, OXSR1, P4HA1, P4HA2,
PABIR2, PARM1, PARP1, PBX3, PCDH18, PCDHA6, PCDHB14, PCGF2, PCNX4, PDCD4, PDCL3, PDE4A, PDE7A, PDGFRB, PDLIM7, PELI1, PER1, PFKL, PGAM1, PGK1, PGM1, PHKA2, PHKB, PHLPP1, PIAS1,
PIAS3, PIGQ, PIK3IP1, PIK3R1, PIMREG, PIP4K2A, PJA2, PKM, PLAUR, PLEKHA1, PLEKHA3, PLEKHA5, PLOD1, PLOD2, PLPP3, PLXNA1, PNKD, PNOC, PNRC1, POLG, POPDC1, POU2AF1, PPFIA3, PPM1A, PPM1E,
PPP1R2, PPP1R21, PPP1R7, PPP2R5A, PPP5C, PRAM1, PRDM1, PRDM5, PREX1, PRKAA1, PRKACB, PRKAR2A, PRKCA, PRR11, PRR13, PSMB8, PTBP3, PTEN, PTGFRN, PTGR1, PTGR3, PTPN12, PTPN22, PTPRB, PTPRD,
PTRH1, PUM1, QKI, RAB15, RAB27A, RAB3A, RAB3IP, RAB4A, RABGEF1, RACGAP1, RAD23A, RALBP1, RANGAP1, RAP1B, RAP1GDS1, RASA2, RB1CC1, RBFOX2, RCOR1, RCOR3, RCSD1, RD3, REEP1, RESF1, RFK,
RGCC, RGS1, RGS13, RHEB, RMND5A, RNF103, RNF149, RNF182, RNPEP, ROR1, RORA, RPS6KA5, RSU1, RTL3, SACK1A, SAMD1, SAMD9L, SAP30, SBF2, SCEL, SEC14L1, SEMA3F, SEPTIN10, SEPTIN3, SEPTIN8,
SERINC3, SERINC5, SERTAD2, SESN1, SESTD1, SETD7, SETMAR, SF3B1, SGK3, SGMS1, SGO2, SGPP1, SH3BP5, SH3RF1, SHOC2, SIPA1, SIRT1, SKI, SLC16A10, SLC16A2, SLC18A1, SLC19A2, SLC24A1, SLC25A1, SLC25A12,
SLC25A30, SLC25A38, SLC25A4, SLC25A40, SLC2A1, SLC30A4, SLC37A3, SLC43A1, SLC43A2, SLC6A19, SLC6A6, SLC6A7, SMAD6, SMARCA1, SMARCA2, SMOX, SMURF2, SNX20, SNX25, SORT1, SOS2, SP100, SPAG5, SPAG9, SPATA13,
SPDEF, SPIC, SPNS3, SPON2, SPRY1, SPRY4, SRPRA, SSPN, ST18, STARD10, STK17B, STON1, STRIP1, STX7, SURF4, SYTL3, SYTL4, TAB2, TADA2B, TAF2, TAF8, TANC1, TAOK1, TAP1, TAP2,
TASOR, TAT, TBC1D14, TBC1D2B, TBX19, TCP11L2, TEAD3, TEC, TEX2, TFDP2, TFEB, TGFBR2, TGFBR3, THNSL2, THRA, TJP3, TLK1, TLN2, TMC5, TMEM106B, TMEM117, TMEM158, TMEM170B, TMEM176A, TMEM176B,
TMEM64, TMEM65, TMIGD3, TMSB10, TMSB4X, TMTC3, TNFSF8, TNS3, TOR1AIP1, TPI1, TPM1, TPST2, TPX2, TRIB1, TRIB2, TRIM14, TRIM24, TRIM44, TRIO, TRIOBP, TRIP11, TRPC4AP, TRPM7, TSC22D3, TSHZ1,
TSPAN3, TSPAN32, TSPAN9, TSPYL1, TSPYL2, TTC21B, TTN, TUBGCP2, TXNDC15, TXNDC16, TXNIP, UBAC2, UBASH3A, UBE2E2, UBXN2B, UBXN7, UCHL1, UGCG, UHRF2, ULK2, UNC13C, UNC5C, UPRT, USF2, USP18,
USP22, USP3, USP54, UVRAG, VPS54, WASF2, WDFY2, WDR1, WDR26, WFDC1, WIPF1, WIPF3, WLS, WNT11, XPNPEP1, XPR1, XRCC1, XRCC4, XXYLT1, YAF2, ZBTB16, ZBTB47, ZBTB8A, ZC3H12B, ZDHHC15,
ZDHHC17, ZDHHC21, ZEB1, ZFAND5, ZFP1, ZFP36L2, ZHX2, ZMYND8, ZNF185, ZNF672, ZNF704, ZNF768, ZSCAN10, ZW10, ZYG11B

Decreased expression (669):
AASDH ABHD10 ABLIM1 ACAA2 ACAP1 ACOT7 ACSM4 ACTL6A ACVR1 ADGRG1 ADPGK ADSL AEN AFTPH AGFG1 AHCYL2 AHI1 AK2 ALDH18A1 ALDH1B1 ALG8 ALS2 ANGPTL2 ANGPTL4 ANKRD13B
ANXA2 AP3B1 APPL1 AQP11 AQP9 ARF4 ARHGAP20 ARHGAP30 ARHGEF2 ARL14EP ARL2 ARL4C ARMC8 ARPC1B ARPP21 ARV1 ASNS ATG12 ATG9B ATP2A3 ATXN1 B4GALT1 BARD1 BCAT1 BCL11B
BCL2L14 BCL7A BCL7C BEND4 BID BMP7 BRWD1 BTG2 C12orf75 C16orf54 C18orf54 C1orf210 C1orf74 C2orf72 C3orf70 CACNA1D CALR CAMK2G CAMK4 CARD11 CARS2 CASP2 CBFA2T3 CBX4 CCDC137
CCDC33 CCM2 CCND2 CCR2 CD2 CD247 CD27 CD2BP2 CD3D CD3E CD3G CD52 CD55 CD82 CD84 CD96 CDC25A CDC42SE1 CDC42SE2 CDC6 CDCA4 CDCA7 CDCA7L CDH13 CDHR3
CDK6 CDT1 CDV3 CEBPG CENPO CEP152 CEP78 CERK CERS6 CHAC1 CHAF1B CHLSN CLEC12A CLIC1 CLIP4 CMTM7 CNOT8 CNP CNPY2 CNPY3 CNTNAP2 COL15A1 COL1A1 COLQ CORO2B
COX7A2L CPEB1 CPSF4L CRYBA2 CS CSMD1 CSRP1 CST7 CTH CTNND2 CTSL CYBA CYFIP2 DAP DAP3 DAPP1 DCTD DDX41 DENND2D DENND3 DGKD DGUOK DLST DNAAF10 DNPH1
DNTT DPP4 DTX3L DTX4 DUSP10 DUSP12 DUSP14 E2F1 E2F2 EAF1 ECRG4 EDARADD EDEM1 EDEM2 EIF1B EIF4EBP1 ELAVL4 ELFN2 ELMO3 EMX2 ENGASE ENTPD5 EPB41 EPHB2 EPHB3
EPHB6 ERGIC1 ESPNL ESRP1 ETS1 ETS2 EXOC2 FAAH FADS1 FADS2 FAM107B FAM163B FAM43A FAT4 FBLN2 FBXO21 FBXO38 FBXW2 FBXW7 FBXW8 FER1L5 FMNL3 FNDC9 FOXB1 FSD1
FZD3 GABARAP GALNT12 GARS1 GART GATA3 GFI1 GFRA1 GJA1 GNA11 GNB1L GOSR2 GPAM GPR162 GPR17 GPR180 GPX6 GRAP2 GRHL3 GRM4 GTF2H4 HACD3 HAX1 HDAC4 HDAC7
HEMGN HIVEP3 HMGA1 HMGCR HMGCS2 HOXA3 HPGDS HYAL2 ICAM2 IDE IDH2 IFNAR2 IFNGR2 IFT80 IGF2BP2 IGFBP4 IKZF2 IKZF3 IL2RA IL2RG IL7R IMP3 IMP4 ING5 INIP
INO80C INSL5 INTS11 IPO5 IQCF5 IQCH IRAG2 IRF1 IRF4 ITGA11 ITGA6 ITGAE ITGAM ITPKA JAKMIP1 JAZF1 JOSD1 JPT1 KANSL1L KANSL2 KCNA2 KHDC4 KIAA1549L KITLG KLF10
KLF3 KPNA1 KREMEN1 KSR2 LASP1 LAT LBH LCK LCLAT1 LCP1 LDHB LDLRAD4 LEF1 LEFTY2 LGALS1 LGALS3BP LGALS9 LGR6 LHX8 LIG4 LIMD2 LINC02560 LMAN2L LOC390937 LONRF1
LRIG1 LRIG2 LRP8 LRRC4B LUZP1 LVRN LYRM9 MAPKAP1 MARS1 MAT2A MBNL2 MBP MCAM MCM10 MCM3 MCM7 MED19 METTL1 METTL16 METTL3 METTL4 METTL6 MEX3A MEX3B MFNG
MGAT4A MGAT5 MIA2 MILR1 MIPEP MORN5 MPP4 MPZL2 MPZL3 MRE11 MRGPRE MRPL12 MRPL19 MTA2 MTERF2 MTF2 MTHFD1 MTHFD2 MUC20 MYB MYBL2 MYC MYL10 MYL4 MYL6B
MYO19 MYO5B MYRIP NABP1 NAF1 NAXD NCBP2AS2 NCBP3 NCK2 NDRG1 NDRG2 NDST2 NEBL NECAB3 NEDD4L NEDD9 NEMP2 NEURL1B NFKBIE NFYA NHERF1 NIF3L1 NKG7 NME6 NMRAL1
NNT NOC2L NOP14 NOPCHAP1 NR1D2 NRP1 NSG2 NT5C2 NTMT1 NUDT19 NUDT3 NWD1 OBI1 OGFOD1 OGG1 OLFML3 ORMDL2 P2RX1 P2RX3 P2RX7 PACC1 PALM PALM2AKAP2 PANX1 PAPSS2
PAQR5 PARP14 PARP9 PATZ1 PDCD2L PDE12 PDE4B PDGFC PDIA4 PECAM1 PEX12 PGBDF PGS1 PHGDH PHLDA1 PHTF2 PIGV PIK3CD PIK3R5 PIPOX PKN3 PLEKHA4 PLEKHA6 PLIN3 PLIN4
PNLIPRP1 POLR2G POLR2M POLR3D POLR3E POU3F2 PPAN PPIL1 PPIP5K2 PPP1R13B PPP1R15B PPP1R16B PPP1R35 PPP1R8 PPP1R9B PRMT7 PRODH PRRT1 PRSS57 PRTG PSAT1 PSMB10 PSPH PSTPIP1 PTCRA
PTP4A3 PTPN7 PYCR1 PYCR2 PYCR3 QARS1 QSOX2 QTRT2 RAB11FIP4 RAB37 RAB3D RABGAP1L RACK1 RAD51 RAD54L RAG1 RALGPS2 RAPGEF3 RAPGEF4 RASGRP1 RASGRP2 RASSF3 RBMS3 RCL1 RCOR2
RELL1 REST RGS12 RGS14 RGS17 RHBDD1 RHBDD2 RHOBTB2 RHOH RHOJ RIC3 RIMS1 RITA1 RNF166 RNF213 RORC RPA2 RPL7L1 RPP21 RPS10 RPS5 RPS6KL1 RPUSD2 RRAGD RRP1B
RTN3 RTP1 RUNX1 RYR2 S1PR2 SAXO5 SCARA3 SCML4 SCN2B SDC1 SDF2L1 SDHAF2 SEL1L3 SELL SELPLG SEMA4B SEMA4D SEMA7A SEPTIN6 SEPTIN9 SERPINE1 SESN2 SFXN1 SGIP1 SH2D1A
SHF SHMT2 SKAP1 SLA2 SLAMF6 SLAMF9 SLC11A2 SLC15A1 SLC16A1 SLC16A5 SLC1A1 SLC1A4 SLC20A1 SLC22A3 SLC25A17 SLC25A37 SLC28A3 SLC29A1 SLC2A6 SLC35B1 SLC35B4 SLC35F2 SLC38A10 SLC5A9 SLC6A9
SLC7A1 SLC7A11 SLCO3A1 SMAD3 SMAD5 SMARCD2 SMIM20 SMIM32 SNX31 SOCS1 SORBS3 SOX13 SOX4 SPART SPATA33 SPATA6 SPATS2 SPIB SPINT2 SPRED2 SPSB4 SRP68 SRPK1 SRSF2 SSBP3
SSTR2 ST6GAL1 STAMBPL1 STAP1 STARD3 STC1 STK32A STON2 STX6 SUSD4 SV2A SYK SYNGR2 SYT3 TAB1 TADA2A TAF5L TAL1 TAMALIN TAPT1 TCF7 TDRD5 TENM1 TFAP4 TGFBR1
TGIF1 THAP3 THOC5 THUMPD1 THY1 TIAM1 TK1 TLR1 TM2D3 TMC8 TMCC3 TMED5 TMEM131L TMEM132A TMEM234 TMEM50B TMEM69 TMEM97 TNFRSF19 TNFRSF8 TNFSF10 TNIK TRAF4 TRAM1 TRAPPC6A
TRIB3 TRIM2 TRIM27 TRIM36 TRIM39 TRPV2 TSR1 TTI1 TTLL1 TUT1 UACA UBA2 UBE2D1 UBE2G2 UCK2 UHRF1 UNG USP4 USPL1 UTP15 UTP25 UTP4 UXS1 VSIG2 WDR25
WDR36 WDR37 WDR4 WDR73 WDR77 WFDC12 XBP1 XYLT1 YARS1 YTHDF2 ZBED4 ZBTB18 ZDHHC14 ZDHHC24 ZDHHC3 ZMYND19 ZNF566 ZNF710 ZSWIM3
